Sildenafil_LS 180
Homo sapiens, Harmonizome dataset Tahoe Therapeutics Tahoe 100M Perturbation Atlas

Sildenafil perturbation in LS 180 cell line (Tahoe Therapeutics)

Set type: drug perturbation
Association: gene-drug perturbation associations by differential expression of gene following drug perturbation
Measurement: gene expression by RNA-seq

Increased expression (100):
- HSPA5 (heat shock protein family A (Hsp70) member 5)
- MDM2 (MDM2 proto-oncogene)
- TNFRSF10B (TNF receptor superfamily member 10b)
- ANKRD11 (ankyrin repeat domain 11)
- ZFAND3 (zinc finger AN1-type containing 3)
- FAM13A (family with sequence similarity 13 member A)
- EREG (epiregulin)
- GOLGA4 (golgin A4)
- MED13L (mediator complex subunit 13L)
- SLC7A11 (solute carrier family 7 member 11)
- RNF145 (ring finger protein 145)
- PPP2R2A (protein phosphatase 2 regulatory subunit Balpha)
- RBM39 (RNA binding motif protein 39)
- LMO7 (LIM domain 7)
- GFPT1 (glutamine--fructose-6-phosphate transaminase 1)
- WAC (WW domain containing adaptor with coiled-coil)
- KDM3A (lysine demethylase 3A)
- RBPJ (recombination signal binding protein for immunoglobulin kappa J region)
- SLC12A2 (solute carrier family 12 member 2)
- OGA (O-GlcNAcase)
- P4HA1 (prolyl 4-hydroxylase subunit alpha 1)
- DSCAM (DS cell adhesion molecule)
- RAB1A (RAB1A, member RAS oncogene family)
- ZNF292 (zinc finger protein 292)
- PUM2 (pumilio RNA binding family member 2)
- RAB3GAP1 (RAB3 GTPase activating protein catalytic subunit 1)
- GPRC5A (G protein-coupled receptor class C group 5 member A)
- TNKS (tankyrase)
- RNF43 (ring finger protein 43)
- KDM6A (lysine demethylase 6A)
- UBE2H (ubiquitin conjugating enzyme E2 H)
- FNDC3B (fibronectin type III domain containing 3B)
- FAT1 (FAT atypical cadherin 1)
- HSP90B1 (heat shock protein 90 beta family member 1)
- NDRG1 (N-myc downstream regulated 1)
- SEC31A (SEC31 homolog A, COPII component)
- FBXW7 (F-box and WD repeat domain containing 7)
- STRN3 (striatin 3)
- TFG (trafficking from ER to golgi regulator)
- GPCPD1 (glycerophosphocholine phosphodiesterase 1)
- COG5 (component of oligomeric golgi complex 5)
- MBNL2 (muscleblind like splicing regulator 2)
- MARCHF6 (membrane associated ring-CH-type finger 6)
- EPS8 (EGFR pathway substrate 8, signaling adaptor)
- GARS1 (glycyl-tRNA synthetase 1)
- CCNY (cyclin Y)
- USP3 (ubiquitin specific peptidase 3)
- TPD52 (tumor protein D52)
- KMT2E (lysine methyltransferase 2E (inactive))
- FHIP1A (FHF complex subunit HOOK interacting protein 1A)
- EZR (ezrin)
- GSK3B (glycogen synthase kinase 3 beta)
- NUP58 (nucleoporin 58)
- IARS1 (isoleucyl-tRNA synthetase 1)
- ZFC3H1 (zinc finger C3H1-type containing)
- DHX15 (DEAH-box helicase 15)
- MACF1 (microtubule actin crosslinking factor 1)
- NAMPT (nicotinamide phosphoribosyltransferase)
- SPAG9 (sperm associated antigen 9)
- HELZ (helicase with zinc finger)
- TXNRD1 (thioredoxin reductase 1)
- MON2 (MON2 regulator of endosome-to-Golgi trafficking)
- UBA6 (ubiquitin like modifier activating enzyme 6)
- SPTBN1 (spectrin beta, non-erythrocytic 1)
- ESYT2 (extended synaptotagmin 2)
- TRIM2 (tripartite motif containing 2)
- ITGA6 (integrin subunit alpha 6)
- SETD5 (SET domain containing 5)
- NEK7 (NIMA related kinase 7)
- SHROOM3 (shroom family member 3)
- BIRC6 (baculoviral IAP repeat containing 6)
- RREB1 (ras responsive element binding protein 1)
- DYRK1A (dual specificity tyrosine phosphorylation regulated kinase 1A)
- ESRP1 (epithelial splicing regulatory protein 1)
- BTBD9 (BTB domain containing 9)
- PRAG1 (PEAK1 related, kinase-activating pseudokinase 1)
- COPA (coat protein complex I subunit alpha)
- TXNIP (thioredoxin interacting protein)
- KDM7A (lysine demethylase 7A)
- TM9SF3 (transmembrane 9 superfamily member 3)
- NCOR1 (nuclear receptor corepressor 1)
- PTBP3 (polypyrimidine tract binding protein 3)
- NCKAP1 (NCK associated protein 1)
- PUM1 (pumilio RNA binding family member 1)
- SLC35A3 (solute carrier family 35 member A3)
- WDR45B (WD repeat domain 45B)
- PCCA (propionyl-CoA carboxylase subunit alpha)
- EWSR1 (EWS RNA binding protein 1)
- USP6NL (USP6 N-terminal like)
- SUCO (SUN domain containing ossification factor)
- YME1L1 (YME1 like 1 ATPase)
- MATR3 (matrin 3)
- JMJD1C (jumonji domain containing 1C)
- DERA (deoxyribose-phosphate aldolase)
- MARK3 (microtubule affinity regulating kinase 3)
- FNBP1L (formin binding protein 1 like)
- UBR5 (ubiquitin protein ligase E3 component n-recognin 5)
- PIK3C2A (phosphatidylinositol-4-phosphate 3-kinase catalytic subunit type 2 alpha)
- ANKRD17 (ankyrin repeat domain 17)
- ANXA2 (annexin A2)

Decreased expression (100):
NPSR1, TMSB10, PTMA, RPS6, TPT1, HSP90AA1, ATP1B1, CD55, RPS19, NALF1, RPS8, ACTG1, GAPDH, VCL, RPLP2, RPS12, RPL35A, ONECUT3, RPL34, RPLP1, RPL37A, RPL9, RPL26, RPL31, RPL12,
RPL36, SLC35F3, RPL23, FTL, GREB1L, PITPNC1, RPS3, LAMA4, GRIN2B, PTPRK, RNF217, FHIT, RPS29, S100P, ALCAM, S100A6, RPS27A, MT2A, EGFR, RPL11, PSD3, RPL19, ANTXR2, RPS17, RPS27,
RPS23, RPL8, PTPRB, IMMP2L, RPS21, RPS24, S100A10, RPL7A, S100A9, SLCO1B3-SLCO1B7, RPL18, RPS11, MYO1E, RPL28, KRT18, RPS13, POTEF, RAD51B, CEACAM5, RPS10, RPS16, RPL32, RPS25, MUC5AC, B4GALNT3,
RPS14, RPL13A, HMGA1, RPL17-C18orf32, RPL37, RPL35, PDE4D, RPL5, MAML3, ZBTB20, IER3, RPL27, F3, ASPH, MT1X, SVIL, PDLIM5, TFF3, POF1B, RPLP0, RPL36A, RPS15, DCBLD2, UQCRB, KRT19
